# ZBTB48 KO U2OS HUMAN GSE96777 RNASEQ UP

Organism: Homo sapiens
Source: ChEA3 benchmark signatures
Content: genes that go up after a single transcription factor is knocked out, knocked down or overexpressed (GEO study)

Genes (311):
ACIN1, ACTB, ACTN1, ADSL, AFG3L2, AJUBA, ALDH7A1, AMIGO2, ANP32A, ANP32B, ANXA1, APEX1, ARF6, ARHGAP5, ASNS, ATF4, ATP5F1A, ATP5F1B, ATP5MC2, BMS1, BRD2, BTN3A3, BZW2, CAPN2, CAPNS1,
CAV1, CCNY, CCT5, CCT6A, CDKN3, CDV3, CEP192, CFL2, CLIC1, CNIH1, COL3A1, COL6A3, CORO1C, COXFA4, CSRP1, CYB5R3, CYCS, DDX17, DDX21, DDX39B, DDX3X, DEK, DKC1, DNMT1, DPYSL3,
DUXAP9, EDIL3, EEF1A1, EEF1B2, EEF1G, EEF2, EIF2AK2, EIF3B, EIF3D, EIF3L, EIF4A1, EIF4B, EIF4H, EIF5, EIF5A, ENO1, EPRS1, ERH, ERO1A, EWSR1, EXOC5, FBL, FBXO7, FERMT2, FKBP3,
FLII, FLNA, FLNC, FN1, FRMD6, FSCN1, FTL, FUS, G3BP1, GARS1, GHITM, GMFB, GNG12, GNPNAT1, GTSE1, H1-2, HDGF, HECTD1, HMGA1, HMGB1, HMGN2, HMGXB4, HNRNPA1, HNRNPA3, HNRNPC,
HNRNPF, HPS4, HSP90AB1, HSPA4, HSPA8, HSPA9, IARS1, ILF2, IPO4, IPO5, KDELR2, KIF5B, KRT18, KRT80, KTN1, LARP1, LGALS1, LMAN1, LMNB1, LRRK1, LTBP2, MAGEA10, MAGEC1, MAP3K7CL, MAPK1,
MAPK1IP1L, MARS1, MAT2A, MCM3, MCM5, MDK, MICALL1, MIS18BP1, MSN, MT-ATP6, MT-CO1, MT-CO2, MT-CO3, MT-ND1, MT-ND4, MT2A, MTHFD1, MTHFD2, MTRNR2L1, MTRNR2L12, MTRNR2L4, MTRNR2L6, MTRNR2L8, MYH9, MYL12B,
MYO18B, MYO1E, MYRF, NACA, NARS1, NDST1, NEMF, NF2, NIN, NNMT, NOP56, NPM1, NRDC, NUCKS1, NUCLEOLIN, NUP50, OAT, OGFRL1, OGT, PA2G4, PABPN1, PALM2AKAP2, PALS1, PCBP2, PCK2,
PCLO, PCNX4, PFN1, PGD, PHGDH, PI4KA, PITPNB, PKM, PLK2, PLXNB2, PNN, POLDIP3, PRAME, PRMT5, PRRC2A, PSMA6, PSMB5, PSMC3, PSMC6, PSMD2, PSMD8, PTMA, PTPRF, RACK1, RAN,
RANBP1, RBBP4, RBM25, RBM3, RHOBTB3, RNASE1, ROCK1, RPL10A, RPL11, RPL13A, RPL14, RPL15, RPL17, RPL18, RPL19, RPL21, RPL22L1, RPL23A, RPL26, RPL3, RPL30, RPL31, RPL32, RPL37, RPL37A,
RPL4, RPL41, RPL5, RPL6, RPL7, RPL7L1, RPL9P8, RPLP0, RPLP1, RPS10, RPS11, RPS14, RPS16, RPS17, RPS18, RPS19, RPS20, RPS23, RPS24, RPS25, RPS26, RPS27, RPS27A, RPS29, RPS3,
RPS3A, RPS4X, RPS6, RPS7, RPS8, RPSA, RTCB, S100A11, SAMD4A, SARS2, SAV1, SEC23A, SEH1L, SHMT2, SLC25A21, SLC25A5, SLC5A3, SLC7A11, SNAPC1, SNRPD3, SNX6, SOCS6, SPARC, SPATS2L, SPECC1L,
SREBF2, SRRD, SRSF1, SRSF5, SSR1, SSRP1, ST13, SUPT16H, TARDBP, TCEA1P2, TIMP3, TMED10, TMX1, TRIM28, TUBB2A, TUBB6, TXNDC5, TXNRD1, TXNRD2, TYMS, UAP1, UBC, UFD1, UTRN, VARS1,
VDAC1, VTI1B, WARS1, WDHD1, XBP1P1, XPOT, XRCC6, YBX1, YWHAH, YWHAQ, ZBTB38
